Acitretin
Homo sapiens, Harmonizome dataset DeepCoverMOA Drug Mechanisms of Action

Link: https://pubchem.ncbi.nlm.nih.gov/compound/5284513
Set type: drug perturbation
Association: gene-small molecule associations by differential expression of gene following small molecule perturbation
Measurement: protein expression by mass spectrometry

High expression (99):
VIM, IRAK2, GGT1, ANGPTL4, SLC25A16, DHRS3, CYP24A1, ELF3, ALG8, HNRNPU, LTBP3, NRIP1, CCNF, SCNN1A, POMP, HAS3, CDK2AP1, TINAGL1, SERAC1, KLHL22, ARHGEF40, TIMM8B, SMAD3, TMEM135, CCDC9B,
KLK6, YDJC, FZD1, LRP1, FN1, PHLPP1, DECR2, PFKFB1, PLOD2, EPB41L1, S100A5, PFDN1, FGFR1, SGMS1, YAP1, PRKD1, PPP1R2, ADIPOR1, NDEL1, COA4, ABHD18, SRI, JPT1, ATP5PF, IQCJ-SCHIP1,
SCD, DBI, PEX19, BLOC1S4, SCLT1, ALDH1A1, CYB5A, TPM4, SLC66A2, RPE, PPP1CC, MDK, TRIM29, KDM3A, DEPTOR, SLC29A2, NUS1, NOVA2, TMEM87B, CNTNAP3, AGFG2, LMO4, IGFBP6, ANKS3, ZNF263,
CIAO2B, PROS1, ADIRF, PEX5, FDX1, RETSAT, GNB5, STEAP2, MYO15A, MXRA7, CHPF, WNT16, DHRS1, SYTL3, WSB2, PEDS1, SEMG2, ATP9A, FAR1, PEA15, FLNB, MISP3, NENF, FAM174A

Low expression (99):
KSR2, ADARB1, PREX1, NR4A2, GSTM4, IFI35, DNAJB9, HIVEP1, SERPINE1, PHF1, EPHA4, BCOR, CCDC150, TPM1, PLPP6, ANKRD36, SP140, TNNI3K, ABHD2, HBS1L, HSP90AA4P, BPGM, BAIAP3, VGF, SESN2,
TMEM184B, PYGM, DOHH, ZIC5, TRIAP1, MYH3, ARAP2, GRID1, UNC13D, CLTCL1, MON1A, ELF4, FBP2, GFOD1, GJC1, ATE1, NDFIP1, SET, FAM20C, CYBRD1, ZNF696, SLC35B1, SYN1, PRKAA2, CALU,
ATP2A1, TRAF3, INHBA, TGFB1, SIDT2, GPR180, MYH4, RMI2, HOXB9, SLC19A2, PIWIL2, SGSH, TIGD5, SNAP91, ELMO1, SRXN1, SLC2A3, STARD9, TNFAIP1, ZFP62, LIN7A, RPAIN, PPFIBP1, TEP1, SLC12A4,
ZNF561, EIF2B4, ZNF669, ZNF791, MAGEA6, NAA38, DES, CYBC1, GAS6, FAM241A, SNPH, PAH, PPP2R3A, SERINC1, BRD9, DEAF1, NIPA1, RNF6, CD58, CRABP2, KDELR3, FTL, KCTD6, CHTF8
